Set: CRCGN009_HEPG2_24H:C23
Species: Homo sapiens
Database: Harmonizome dataset Carcinogenome Chemical Perturbation Carcinogenicity Signatures
Description: mitoxantrone 1.25 um perturbation at 24 h in HEPG2 (Carcinogenome)
Set type: small molecule perturbation
Association: gene-small molecule perturbation associations by differential expression of gene following small molecule perturbation
Measurement: gene expression by L1000 assay

Increased expression (917):
LCN2, ABHD4, BLCAP, CDPF1, INPP1, POLD4, P4HA2, LRP10, CCDC92, DDB2, IGFBP3, CPSF4, MVP, MICALL1, P4HTM, TIMP2, H2BC21, DYRK3, DNAJB2, VPS28, H2BC12, TERF2IP, RFNG, PRKCQ, GPC1,
DUSP14, MCOLN1, EGR1, STK10, DFFA, MINDY1, BACE2, ADGRG1, CEBPZ, LRPAP1, TNIP1, FOXO4, TUBB6, ABCB6, TIGAR, CCNA1, YPEL5, UBQLN2, PHLDA3, PRKCD, STXBP2, MAN2B1, LSR, RPS6KA1, STX4,
INTS3, GADD45A, TRAPPC6A, MAP7D1, IER3, SMAD3, ATP6V0B, PIGT, ITFG1, NIT1, CNPY3, TRIB1, UFM1, HSPB1, TESK1, BECN1, FOSL1, RRS1, ATP1B1, PLA2G15, PLK3, KIFBP, TEX10, GPR87, IL4R,
ZC3H12A, UBE2Q1, HSPA1A, RBM15B, ZFP36, SESN1, NCF2, MAP7, SCAND1, CYCS, ZNF79, NOTCH1, TUBG2, GRN, MSRA, GHR, KDM5A, SIN3B, S100A13, CTTN, TP53I3, THSD1, MYLK, SLC29A3, RALB,
TRIM8, SERINC1, DUSP11, KLHL9, FOXJ3, TOMM34, RALGDS, ACE, XPC, SLC12A6, DDR1, RIPK1, FDXR, ASCC3, ZMAT3, SOX2, H1-2, ABCC10, ACOT9, COL4A6, RUSC2, IDUA, MNAT1, DUSP6, STN1,
TOR1A, TMEM59, MEST, PSMB10, TBPL1, CGRRF1, ANKRA2, LAMA5, PTPN6, LPAR2, MAN2C1, TSPYL2, SOCS2, PTPN4, RNF139, LOC127933115, CALCOCO1, MYLIP, GBA1, OPTN, APH1B, COL7A1, H2AC6, RIN1, BTG2,
UBE2L6, ANO10, ELL2, CPLX3, OFD1, ADRB2, TCIRG1, TNFSF9, SGCB, TPBG, KLHL21, LGMN, CTSD, CTF1, ZNF557, MAPKBP1, CSNK1G1, EPAS1, PMAIP1, PNRC1, UBE2A, POMGNT1, GABRE, PDCD10, DHRS7,
GATA3, GPN2, MAPK13, RIC8A, ATF3, HOXD9, MAFF, RAB21, UNC13A, MAF, AKAP8L, HECTD3, SERINC3, GPATCH8, PPIE, MMP1, RSF1, MMP9, MOK, TRIM11, RGPD1, MDM2, KDM3A, TENT4A, CDKL3,
MMP24OS, ARSA, PI4K2A, EPHB2, H2AC19, TWF2, EDN2, ROBO3, GLRX, MEAF6, RELB, SNAI2, PHF1, ERCC5, TREM2, ICAM5, SLC27A3, ZFTRAF1, ADO, CAVIN1, ADGRF1, VSX1, IFNAR1, ABCC5, FAM50A,
TRIM22, VAV3, MSMB, H2AC25, DMTF1, METTL25B, KHDC4, NSUN3, CGB8, TNFSF12, EPS8L2, PRMT8, SKIC2, EMC7, PTK2, PLCH2, EDN1, GPR45, CNPY4, ABCG1, MOSPD1, CCDC90B, IER5, SYNPO, GIPC1,
BAX, CXXC4, EGFR, LAMC2, CIC, KCTD17, GSDME, PIWIL2, HGS, KHDC1L, SCPEP1, RNF25, KLHL36, MIDEAS, FUT1, GAD1, CDH22, FASTKD5, AEN, GSK3B, POMT1, TCEAL1, SKAP1, PTK2B, BBC3,
CLIP4, SQOR, RNF44, TBC1D17, HOXA4, CD9, YJU2B, EMC3, SLCO3A1, HLA-E, RAB38, CARD9, ST18, TEX14, ZBED5, WFS1, WNT11, ANKZF1, PAOX, HOXD11, MYO5A, MEIS1, TEX11, DOK7, HBEGF,
SLC1A6, SLC4A1AP, ARPIN-AP3S2, LPCAT4, STAT3, CLPX, TCF15, CXCR4, HSPBAP1, CYTH2, SPATA7, DYRK1B, ANXA8L1, GALR1, NME8, KLHL24, APOBEC3C, FTSJ3, SHC1, LTK, TDP2, YIPF3, LAMB3, EIF2B2, CEL,
GNAI1, SPATA20, RAI14, KDM5C, ARAP3, CAMTA2, SLC9A1, WDR44, DLGAP4, ADGRD2, PARP6, CTNNAL1, SQSTM1, BMP1, PPP1R13L, RPL39L, MAD2L1BP, ATG9A, IQCC, EFHC1, TMEM212, ALAS1, TRAPPC14, ZNF394, PDLIM7,
RASGRP3, WBP4, FABP2, FRS2, PROCR, THUMPD2, PRLH, NBR1, AMZ2, ABCF3, CHIT1, MON1B, HDAC5, CPM, IL11, PAFAH2, ID2, FEZ2, MICALL2, GABARAPL1, SDC4, UBXN7, MOCS3, PTHLH, SCN4A,
SLC26A4, HSD17B14, WNT8B, GABRD, THBS3, HOXD10, CCL1, PIK3CA, FHIP2B, TFDP2, SPI1, APOBR, S100A11, UBFD1, ATP6V1E1, TDRD3, IQSEC2, FAM32A, MAU2, SUPT5H, ANKRD2, TSPAN12, SLC22A4, KAT2A, ELF4,
PAGE4, HDAC7, WLS, GOLT1B, RGL2, TAF1C, NCOA6, VEGFC, ADNP, FBRS, LYN, SPSB1, PRSS23, NR1H2, LOXL1, ARHGEF17, STOM, CDC42EP3, CLCN1, GNL1, ISCU, CAMK1D, SHROOM2, SPEG, CFLAR,
SDK2, FAM246A, VAV1, CCDC57, PDZD7, FGF12, CCNJL, DDX43, PIK3IP1, ZBTB48, PICK1, SNAPC2, H2AC7, OPRD1, CYP11B2, ROM1, PLA2G4A, PPARD, RAB3B, MED15, LOC124900275, GAS6, ZER1, H2BC3, LMAN1L,
EAPP, WASHC5, KIR3DL2, WDR26, UBE2H, SMNDC1, RWDD2A, LMBRD1, PSTPIP2, BTG3, EOGT, RTN2, TAF2, TNFSF14, HOXB3, LTBP4, DUSP10, ARFGEF1, NADSYN1, MUC13, SRC, ANGPT2, PSMC5, CLK3, EHD2,
MMRN2, TRMT1L, TSG101, EED, PINK1, DDX27, CDKN2B, PADI3, SCHIP1, SAMD14, KCNIP2, PPP1R13B, EFL1, SAA2, SUPT7L, ADAMTSL2, GBX2, FSTL3, ATP6AP1, ZNF34, CRX, H2BC9, ORMDL2, LPXN, ELAVL3,
ALOX15B, POLR3C, ULK1, PIAS3, RPF1, PTPRS, MAMLD1, HEATR6, RIPPLY2-CYB5R4, DDRGK1, CHMP1B, C1QL1, KANK3, JUN, DNM2, CPB1, MRPL33, UIMC1, MYL12B, RAP1B, ETV7, RPRM, XCL1, SLC30A1, ARHGEF18,
ARHGAP25, ODR4, TACR2, EIF6, MMP10, FOSL2, SOX15, ZNF362, GTPBP8, CORO7-PAM16, CNPPD1, CDIP1, CATSPER2, LOC124904942, ZNF224, ZBTB38, PMS2, BAG3, H2BC14, PAGE1, CYP17A1, TMEM185B, APBB1, PLD3, PPP2R5B,
MEAK7, CCL5, PBXIP1, MAPRE3, DCSTAMP, SFXN3, ARMCX4, KLK2, FOSB, RABGGTA, B3GNT3, CYP4F11, ICAM4, CHMP5, PTPRR, TRPV6, IQSEC3, ETV2, CFB, CRMP1, PORCN, NGF, IL17RA, DNAJB5, KCNK3,
BDKRB1, ALX3, ITGAV, AMOTL2, PMM2, RHEX, ATP6V1H, STYK1, THAP10, SH3BP1, SEZ6L, ARHGAP4, PRSS21, KCNJ3, ZNF335, WFDC2, ARL15, PRSS50, TEP1, SPINT1, TP53TG5, EFNB1, VPS16, CCND2, ARID5B,
HSD17B3, ATG2A, TGFB1I1, BARX1, INPP5K, SMURF1, GTF2B, ABI2, PLXNB1, ARAP1, PLEK2, KISS1, RPS27L, MAPK8IP3, DAGLA, RASA4, ZNF337, HSPB6, EFCC1, USP27X, ITCH, MYO16, EIF4A2, FZD10, IKZF4,
GNB5, SCRN1, TOR4A, MAFK, ZSCAN26, MILR1, H2BC4, PLEKHH3, MYH1, CUL7, TBX5, FMNL1, EGR4, PPP1R2C, TNFAIP8, OVCA2, HCFC2, PPM1D, NT5M, POLL, ERVMER34-1, ATG4B, GABARAPL2, GPRC5C, RIN2,
DGKA, PTCD2, MAGEA8, ZNF195, FBXL18, CTSC, RALGAPB, FBXL8, CYP20A1, TRIP12, RAB11FIP1, HEXIM1, LTC4S, GHSR, CNIH4, MEF2D, DHX32, SEMA3F, KIAA1614, INPPL1, POLH, CSNK1E, BTG1, CLN8, TMSB10,
USP20, COL17A1, DRC11, CCL2, ADAM30, F11R, DMPK, ZBTB43, BPNT2, SNX7, JUP, CLSTN3, FABP4, RBM41, PRDM1, TSPAN3, YY1AP1, TUSC3, SLFN12, STX8, FILIP1L, ERC1, GNAT1, DAZL, RAC2,
LNPEP, TNFRSF12A, NPTXR, HTATIP2, BMP2, SEMA6C, TSC22D3, PRKD2, WWC3, ATG4A, GPSM3, DRAP1, EPN2, DMRT1, TM9SF2, KIZ, ZSWIM8, PRKACG, CLBA1, DKK3, CRYGC, CRIM1, MZF1, AGAP2, H2BC5,
MMP24-AS1-EDEM2, DRD4, SRP14, RGCC, WNT5B, CTSL, SMPD1, CORO1A, RCOR3, TNS2, KIFC3, BAG6, AMN, DDA1, IRF9, ATG12, TMEM63A, HSPB3, OSGIN1, RUNDC3A, FLRT2, NKX6-1, TMEM184B, PTPN14, FXR2,
RFX5, NEFH, STX1A, CSF3, AKIP1, RAB11FIP2, TRIM68, ZMPSTE24, MBD5, TEAD3, CST8, NPTN, COL4A5, ADRB1, CRIPT, MACO1, DENND1B, LIF, CASC3, ZNG1A, CAVIN3, ZBTB7A, BHLHE41, MBD1, TAX1BP3,
CAPN1, EGLN3, TBXA2R, NECAB3, PTP4A3, FNDC3B, CAB39L, FOXD1, STAT1, NDRG1, UST, RASAL2, DNASE1L1, MAPK7, NEUROG3, CD209, ANO2, ANGPTL4, SETD1A, HEXA, FASN, CCNL2, ANXA11, HECA, RRAGC,
MMAB, MED18, TMC7, LARP6, GALE, OPN1MW3, CA4, GHITM, JCAD, JAG1, TRIAP1, BDKRB2, GUCA2A, EHBP1L1, SPTBN4, FARS2, PGM5, ZNF589, PGAP6, PJA1, FLNC, IST1, TNFRSF13B, OGT, HSF2BP,
INO80B, SLC75A1, RB1CC1, CATSPERH, MOCS1, ZNF205, CBFA2T2, SPANXB1, DDX5, CACNA1C, COL4A1, P3H2, DRD1, PDE11A, BASP1, PLEKHF1, THBD, GCLC, SSTR5, BAK1, CYP2A13, TBC1D15, CD160, IL1B, TMEM106B,
SLC44A4, MYCL, COLQ, LY6G5C, GNG12, ELP3, ZMIZ1, BNC1, HAPLN1, TTLL3, TRIM45, ZNF148, GFI1, CARD10, F8, PEX11A, PSG4, MINK1, CSRNP2, PER3, HTR2C, MYF5, CARMIL1, S100A3, BRSK2,
SLC50A1, TCP11L1, SNTB2, KCNC4, TMEM156, OVOL3, CDK9, EPHA2, L3MBTL1, ABCA1, PTPN1, NVL, SLC38A6, ZBTB40, RRAD, CAPN11, NUDT9, PLAC1, GRIN2C, HLA-DMA, SUGP1, MYO9B, AMIGO2, FBXO28, NCR3,
ANKMY2, PIP5K1C, ZMYND8, GATAD1, EEF1AKMT4-ECE2, CDX2, CAP1, PRKAA1, HTRA1, RNF122, CYP4B1, FLT3LG, RTF2, PKD1, NPIPA6, RNF220, TICAM1

Decreased expression (733):
PLK1 MELK PYCR1 RPIA PSMG1 LBR ETFB NT5DC2 MYBL2 PSRC1 CDC20 POLE2 SUV39H1 PCBD1 TCTN1 MYC EIF4EBP1 CCNA2 STMN1 UBE2C PLEKHJ1 RFC2 PCK2 TCERG1 BIRC5
PGM1 TOP2A ZW10 CDK1 HERPUD1 B4GAT1 BLMH LSM6 ZNF586 NUP85 FGFR4 CDK4 AURKB HMGCS1 HACD3 HMGA2 NUP93 PHGDH PXMP2 ENOPH1 CHEK2 DCK TMEM97 ASF1B PARP1
HEATR1 CDCA3 GET1 AKR7A2 EPB41L2 LOC124907782 CCNB1 PAICS NCK2 UGDH SCCPDH PCCB SLC5A6 IDH1 POLR1A LMNB1 DAG1 HMGCR MRPL12 MYL9 TIMM9 POLR2I PROS1 KIF14 MSH6
PECR PAFAH1B3 NCAPG2 USP1 ISOC2 YKT6 SLC27A5 TFDP1 SERPINC1 CHAF1B CCNB2 MIS18A CDC6 TPX2 MRPS2 TIMELESS FDFT1 AARS1 TACC3 ANGPTL8 KIF4A GCSH MAD2L1 TLCD3A MCM3
CCDC86 CENPA IFRD2 SPC25 PBK G3BP1 GINS2 HMMR CDT1 HADH HAT1 ERBB2 COPS7A SNRNP25 ACAA1 KIF15 PEG10 WASHC4 FABP5 SRMS OXA1L RBM14-RBM4 EML4 CDKN1B S100B
MARCKSL1 SNRPA LSM5 CPB2 TEDC2 CD320 GLOD4 CNDP2 IMPA2 SLC25A10 SHMT2 PYGL GFUS FOXM1 DEPDC1 ST6GALNAC2 SHMT1 PRC1 PIMREG GCAT EXO1 STUB1 SOAT2 SERPIND1 CLIC4
TATDN2 SLC2A2 TROAP UBE2S LPGAT1 ITIH2 ABL1 HMGB2 PDS5A ITIH3 SLC2A10 NCAPH PLK4 SLC35F2 SCARB1 CHPT1 SLC37A4 ITGAE PEBP1 CDKN3 LDHD RFC3 EPRS1 SLC7A5 ABCD3
PFAS MAT1A MBL2 ASGR2 TK1 FZD7 HSPBP1 APOH NIPSNAP1 ASGR1 DHFR TMPO TMEM109 UXT RPS4Y1 DAZAP1 GAMT DLGAP5 PHLPP1 AURKA RFC5 SEPHS1 MCM10 TRAK2 AKR1D1
ASPM DCTD RNASE4 CFHR2 MAP4K4 GGCT INHBE DCPS CHEK1 SERPINA10 LSM2 MCM5 OIP5 SDF2L1 SULT2A1 PRMT1 UNG ALDH8A1 PDSS1 CSK AHSG FBXO5 KIF22 MTHFD1 KIF11
ADI1 CHAF1A MTHFD2 RACGAP1 VASH2 CERK AMBP ORC6 TRMT5 U2SURP ISOC1 USP6NL CHMP6 PRPF31 ORM2 UBA6 DNAJA3 ARL6IP4 HNRNPA3 EMC9 CDC25A CDC25B LRRC20 TRIB3 APOC3
ERBB3 SAA4 SLC25A13 ANG NPM3 DTYMK ALDOC FIRRM GMDS ANAPC1 SNX11 RUVBL2 LAGE3 ABCG5 SKA1 TRAPPC3 ICMT POP7 ATL2 NEK2 SLC2A6 SNRPF ABCE1 TM9SF3 PMPCA
NR1H4 NEIL3 MPST PDIA5 KIF18B SERPINF2 HJURP PPIF TTLL12 FBF1 NENF PSAT1 SPAG5 POLE SHCBP1 CEBPA GLB1L2 C8A FEN1 AGXT ANAPC5 POLK SRSF9 HMG20B NME4
ATP5MC1 URB2 DCXR VCAN NRIP1 TMEM123 METRN KDELR2 DDAH1 CDC45 SMARCC1 DONSON UBE2L3 SCRG1 SIGMAR1 PARPBP POLR2F BLM POLR1G MPHOSPH9 F9 MAGOHB DHX29 NFYB SMC4
ELOVL2 PSME1 GAR1 NNT GLDC MLLT10 RLIG1 TTK CYP2C18 TIMM10 TMEM131L MLEC MCUB GDPD3 BORA RRM1 NDC1 UCHL5 PCYT2 MDN1 TAF4B CENPM PUS1 ATAD2 SELL
ELAVL1 SLC25A20 AXIN1 RNF130 KIFC1 SERPINA7 ERO1A BUB1 ADH6 MYH10 ANXA7 RITA1 TIA1 GARRE1 MCM4 CDK2 NAV2 TBC1D10C POLR3K SEC13 IDE CDCA8 CENPE SNX5 HNRNPD
MIA EXOSC9 ZWINT LOC102724560 GAS2 SLC35A1 MRPL19 FGA MTA1 CPNE3 FKBP5 ERH ADISSP MPC1 DSCC1 HMGB1 HMGN1 RTRAF AGMAT SNX10 MPZL1 GNAS QDPR PACSIN2 VSNL1
C4BPA UTP20 SAP30 PAH GTSE1 SLC6A1 AFG3L2 SPDL1 DUT PM20D1 MTCH2 CENPX TAF15 HPR SRSF2 KLK12 SERPINF1 CCT7 PHKB TIMM13 XPO1 PPIP5K2 GPS1 TF COPZ1
XPNPEP1 AEBP1 ENO1 AHCTF1 PRUNE1 TXNDC5 SLC25A40 SRSF3 ZBTB24 NASP GYS2 SNRPD3 SRD5A1 TSEN34 PHKA1 ADH1A DENND5A MEX3D PGRMC1 INCENP PTGES3 ATP5F1D LSM3 HMGN2 GAS7
ANKRD17 PA2G4 ACOX2 DBF4 XPOT YIF1A SLC2A4RG SOCS6 PIK3R4 GLRX5 POLR2E COL5A2 SLC19A2 SORD CEP43 ACO1 PIPOX TIPIN CEP83 XRCC6 ROPN1B ZNF528 CPNE2 IGFBP1 WRAP53
CLN6 PLEKHB1 POLA2 CA5A DNMT1 PLS1 TOP2B CFI SEC16A GRHPR SSRP1 GEMIN2 TRIP13 ALG6 CASP8AP2 NUP133 PPIH MRPL16 SLC17A6 MRPL23 GSTCD SMCO4 CDC7 ANKRD27 XPO6
SNRPD2 LMAN1 GJB1 TTF2 LYZ ARL6IP1 COASY CCNF E2F5 SLC66A2 MDH2 EIF5AL1 GPSM2 GNE ATF5 POLD1 TMED10 CDH19 PLP1 LSM7 AK4 PLG FAM216A APOA2 KDM1A
USO1 SPECC1L NUDT1 ZNF83 NSD2 RTN3 MLANA POLD2 CRNN DNA2 ANAPC15 GNAZ MED28 GNG3 PIGN SPDEF SPIB TLR4 PES1 DHRS4 DCN TXLNG STOML2 APOM MKI67
UGP2 HPD CENPU H2AX DNAAF2 FBXO11 PDE4B HSPA14 NPR2 LOC102724594 EZH2 CBFB LSM4 BIRC2 PPP4C DIP2C NUDT3 GSTM5 RPN1 HDAC1 ARHGAP11A C8B NHP2 SLC19A1 MTTP
CRELD2 MVK HBG1 MBOAT2 CPED1 RNF144A FXYD1 PHB1 CHI3L2 TJP3 POU4F1 KIF23 VRK2 BCL7A PFKL SGTA BZW2 CADPS2 ZCCHC8 USP13 A1CF SOX10 ANKRD28 PTBP1 ATP1A3
HNRNPA2B1 PMP2 RBM3 CAMKK2 ZNF107 TTLL4 CENPS-CORT PDLIM2 ITGB5 PNPLA3 RAN NUP210 ZHX2 NAT10 NANOS3 WEE1 UBR7 HSPD1 MCM7 ANP32E RUVBL1 FN3KRP ANP32B NFKBIB BHMT
SERPINA3 CCR2 TYR CAND1 TRAP1 SORL1 NUP37 CPVL USP39 FAIM FBL TFB1M VKORC1 HNRNPF VRK1 ARF5 ATF4 DDX18 HAUS6 SKIC8 ABCB4 TMEM176A MOCS2 TMA16 THOC1
FPR2 TMED2 C4BPB ELOVL6 SMARCA5 SMARCB1 FGG AFM RGN THBS2 SULT1B1 ZNF835 ARHGEF10L MAOB DPYD SLIRP PDCD5 CEP55 SIRT6 MCMBP CAPN3 SMARCD2 PGAP2 RIOX1 TNFAIP6
CHURC1-FNTB RAB20 KRCC1 CERS1 CHKA HNRNPDL NEFM HGH1 KIF20B UGT2B28 GRSF1 ITIH1 AQP4 POP5 IGF2BP3 PHF10 PADI2 HAL TMEM177 RFC4 WDR18 NCAPD3 ART3 ALG3 LRRC31
TCP1 GOLGA3 PPEF1 PRPS2 LTF SMCHD1 YOD1 SLC25A11 CBX3 ATP6V0E2 TM4SF5 GRID1 EIF4ENIF1 CDK6 CNIH1 TIMCC VCAM1 BUB1B FANCI SLC11A2 LARS2 NUP54 ZNF106 GPM6B FABP1
PPP2R1A COBL LARP1 ERCC6L DHCR7 PCDHB11 PPM1F GATM
